Organism: Mus musculus
Source: Enrichr library Aging Perturbations from GEO
Set type: genes differentially expressed between older and younger samples
Resource: http://www.ncbi.nlm.nih.gov/geo/

Up-regulated or higher (255):
Aarsd1, Aasdh, Abcb11, Abcc3, Adam15, Adm2, Aif1l, Akr1d1, Aldh5a1, Aldh8a1, Ambra1, Angptl4, Ankrd39, Apoe, Arf6, Arid5a, Arpc4, Asb15, Ascl2, Atg13, Atxn7, B9d2, Bbs4, Bcar3, Bcdin3d,
Bcl2a1a, Bcl7b, Blcap, C15ORF27, C17ORF100, C1qb, C1qc, C4ORF19, Cabp5, Cant1, Capg, Cd14, Cd72, Cd83, Cd93, Cenatac, Cgref1, Chpf, Chtf18, Cimap1b, Clcn4, Cmtm3, Cpm, Cpxm1, Crip1,
Ctss, Cyp11a1, Cyth4, Dbp, Dcaf12l2, Dhrs3, Dlst, Dnai2, Dnajc30, Doc2b, E2f1, Ebi3, Ebp, Ecsit, Eef1d, Eif3i, Elavl3, Elof1, Eml5, Ephb3, Exosc9, Eya1, Fblim1, Fcer1g, Fez2,
Fgf9, Fkbpl, Foxred1, Frs2, Gcdh, Gfus, Ggcx, Gnat2, Gnl3, Golt1a, Gpr26, Hdac6, Hdhd3, Hecw1, Hemgn, Hes6, HLA-DOA, HLA-E, Hoxc9, Hp, Hsd17b12, Ifitm2, Ift27, Inpp5a, Ippk,
Itgax, Jun, Kifc2, Klhl24, Krt18, Lgals3, Lgals3bp, Lmbr1l, LOC101928991, Lrrc45, Lsg1, Ltbp2, Lzts1, Man2b2, Map4k1, Ebf3, Marchf3, Mcrip2, Mdm4, Mfge8, Mfhas1, Mib2, Mki67, Mmp11, Mms22l,
Mns1, Mrpl11, Mrpl33, Mrps34, Ms4a7, mt-Nd6, Myl9, Myom3, Naa10, Nanog, Nans, Nat10, Naxe, Ncf4, Necab3, Nek4, Nell1, Nemf, Nfam1, Nfil3, Noc4l, Npffr1, Nqo1, Nr2c1, Nudc,
Nxph4, OR4A5, Ormdl3, Osbpl10, Papola, Paqr4, Parp3, Parp8, Pcdhgc5, Pck2, Pcnx2, Pcolce, Pde9a, Pfkm, Pla2r1, Plcd1, Plekhg3, Poc1a, Pomc, Pon3, Ppfibp2, Ppp1r13b, Ppp1r35, Ppp1r3b, Prkra,
Prr11, Prr3, Psen1, Psmb10, Psme3, Ptges2, Ptgr1, Ptpn21, Ptpn6, Pwwp3b, Rad51c, Ramp2, Ramp3, REG1B, Rgs1, Rnase4, Rnf166, Rpp14, Rs1, Rtn3, Sars1, Scand1, Scx, Septin3, Serinc2,
Serp2, Spic, Sil1, Slc1a4, Slc23a3, Slc25a4, Slc36a2, Slc39a4, Slc6a8, Smarcd3, Snrnp35, Sod2, Sox3, Spag9, Spint4, Sting1, Syce1, Syde1, Synpo2l, Tcf15, Tcn2, Tgfbi, Thrsp, Tmed1, Tnfrsf4,
Tnfrsf9, Tnnt1, Trem2, Trim24, Trim62, Tspan1, Ttc13, Ttc4, Tubb4b, Tyrobp, Uba7, Ucp2, Ufc1, Usp9y, Ust, Vav2, Vax2, Vnn1, Vps33a, Vps36, Vti1b, Xrcc3, Yars1, Zbtb32, Zbtb48,
Zfand2b, Zfp12, Zfp36l2, Zfp661, ZNF791

Down-regulated or lower (345):
A2ml1, A4galt, Aadac, Abca1, Abcd4, Abce1, Acad8, Adck5, Adgra2, Adgrg3, Adipoq, Adprhl1, Adprs, Adra1b, Adra2b, Aebp1, Akap1, Akr1e1, Aloxe3, Anapc13, Ano4, Aqp9, Arfip2, As3mt, Atn1,
B3galnt1, Bbs12, Bco2, Bhlha9, Bmf, Bmp15, Brip1, Brs3, Btd, Btla, C11ORF53, C14ORF142, C16ORF86, C1ORF216, C9ORF114, Casp14, Casp6, Ccdc82, Ccn6, Ccr6, Cd200, Cd209a, Cds1, Cep152, Cetn2,
Chac1, Clip3, Cltrn, Clvs2, Cmbl, Cndp1, Cnnm2, Cnnm4, Cntn3, Col9a2, Cox6a1, Coxfa4, Cpa6, Cplx1, Cpox, Cr1l, Crcp, Cryba2, Cryz, Cryzl1, Cse1l, Ctf1, Cttnbp2, Cul3, Cxcr2,
Cyp11b2, Daglb, Dapk1, Dapl1, Ddx18, Dgat2, Dgkz, Dimt1, Dnajc9, Dpcd, Dppa5a, Dsel, Dtx4, Dzip1l, E4f1, Eefsec, Eif1ax, Eif5a2, Eme2, Eml6, Eno4, Enpp2, Erp44, Esam, Eya2,
Ezr, Fabp7, Fam174a, Fbxo22, Fbxo32, Fmod, Fndc5, Fzr1, Gdnf, Gjc3, Glce, Golga7, Gpat2, Gpc2, Gpha2, Gpr157, Gpr20, Gpsm3, Gramd2b, Gria2, Grik5, Gstm3, Gsto2, H3f3c, Hacd2,
Haus3, Hcst, Heyl, Hmgcr, Hmmr, Hmx2, Hoxc10, Hoxc5, Hoxd1, Hps4, Hspb1, Hspbap1, Igf2r, Ihh, Il1r1, Il2rb, Impg1, Inha, Inhbb, Iqcf1, Itm2a, Katnal2, Kazald1, Kcnb2, Kctd7,
KIAA0247, Kif19a, Klhdc10, Krt23, Lactb, Lamc1, Lamp3, Lax1, Lbr, Lbx2, Lias, Lins1, Lrpprc, Lrrc30, Lrrc41, Lrrc61, Lrrn2, Man1c1, Marchf7, Mettl9, Mex3c, Mfap4, Mfsd2a, Mgat4a, Mgat4b,
Mgat5b, Mgp, Mical1, Mlh1, Mos, Moxd1, Mpped2, Mrm1, Mrpl15, Mrpl22, Mrpl58, Mrps31, Mtx2, Muc5b, Mycn, Nck1, Ndufc2, Neu1, Nf1, Nin, Nkain4, Nmb, Nol7, Nop58, Nr2c2,
Nr2e1, Nts, Nup133, Nup205, Otof, P4ha2, Pabpc1l, Paics, Pak3, Pak6, Pank4, Papss2, Paqr7, Pcbp4, Pcdh10, Pck1, Pde4c, Pdf, Pgbd5, Pi16, Pla2g12b, Plag1, Plat, Plaur, Plbd1,
Plek, Plpp2, Porcn, Ppie, Ppl, Ppp1r13l, Ppp1r1b, Prdm1, Prkag2, Prnd, Prpf4, Prr18, Psma5, Rab21, Rab40c, Rapsn, Retreg3, Rit2, S100a5, Scamp2, Scamp3, Scin, Scube2, Scyl3, Sec14l4,
Sema6a, Septin7, Sfrp4, Shc3, Sinhcaf, Sirpb1a, Slc16a1, Slc16a12, Slc22a17, Slc24a4, Slc25a35, Slc2a10, Slc30a3, Slc30a5, Slc35b3, Slc5a6, Slc6a15, Slc6a5, Smc1b, Snta1, Snupn, Snx14, Snx3, Socs7, Spast,
Spock2, Spry2, Src, Srl, Srpx, Srpx2, St6galnac2, Stard3, Stk31, Stx1b, Sult2b1, Sun5, Syp, Syt11, Tal1, Tbc1d14, Tbx21, Me1, Tchp, Tcirg1, Tfb1m, Thbd, Thbs3, Thumpd3, Tifa,
Tle3, Tm2d1, Tmeff2, Tmem183a, Tmem35a, Tmem45a, Tmem47, Tmem82, Tmod4, Tonsl, Tpra1, Trim31, Trmu, Trpm6, Trpv6, Tspan17, Tufm, Twist2, Txndc2, Ube3a, Unc13b, Unc45a, Upf3b, Uqcr11, Usp46,
Utp25, Vdac2, Vopp1, Wdr48, Wls, Wnk4, Xcl1, Xpo5, Yars2, Zbtb2, Zc3h12d, Zcchc17, Zdhhc16, Zdhhc8, Zer1, Zfp354b, Zfp593, Zfp69, Zfp786, ZNF213

Gene list: Mouse oocyte 8 weeks vs 58 weeks GSE42959 aging:225
Study: GSE42959
